Organism: Homo sapiens
Source: CM4AI KOLF21J CRISPRi Gene Perturbation Atlas, Harmonizome

Up-regulated genes (333):
SERPINB5, ADAM32, ZNF341, SERTAD4, CD44, RELA, TGFB1, BTG2, P4HA1, ABCG1, PRNP, NOL6, LCA5, FHIP2B, L2HGDH, NYAP1, WNT4, LACTB, RNASE1, LEFTY2, CBFA2T2, THBS1, ITPKB, SIRT1, CDC42EP4,
NUP153, ELAVL3, TLNRD1, PER1, EPHB2, GPX2, GPRC5A, LMF2, PLAU, KIFC3, CAPZA2, TNFRSF8, HMOX1, CD2BP2, UTF1, TSPYL1, ANGEL1, CXCR2, NRSN2, WASL, RNF113A, BASP1, HMGB3, GJA4, PLEKHA4,
ITPRIP, AKAP1, S1PR3, FSBP, FAM43A, LENG1, OTUD1, MACO1, GDPD2, HERC5, ZNF513, PNP, KIAA0825, KLF4, TUBB3, SMAD2, CACNG5, NPPC, SARDH, ZNF484, EPG5, PYGO1, MVB12B, LYPD1, TLE1,
CLDN23, CLEC7A, SESN2, TMEM158, STK40, DND1, GDF15, DAGLA, GOLPH3, FOXP4, IRS2, C6orf62, S100A11, DHRS12, ADGRG2, CALR, HAS3, TTC31, CCN1, RHOC, CCAR2, ACHE, TRANK1, TERF2IP, NET1,
FBXL18, CTDSPL2, H2BC5, PLPPR2, SOWAHC, DDIT4, CREB5, HAS2, ZNF44, RNF19A, ABHD12B, SDC1, TMED8, FAM217A, ERBB2, PIP4K2C, CFAP46, YPEL2, EPHB4, ARC, EPPK1, NODAL, AHCTF1, RBM4B, SCARA3,
RNF14, MAP3K1, RNASE4, PLPP1, FGF4, CDCA5, CTU1, PYGL, LUC7L3, SPP1, H2AC25, DYRK1B, KLF6, AK4, PCDH9, ARRDC3, RAB2A, OPRL1, ZNF543, ARL6IP1, AHCYL1, FA2H, ZFAND5, WEE1, MATN1,
POU3F1, AHR, SGIP1, RHOB, SH2D3C, CDC42BPG, ALYREF, SAT1, TAGLN2, TCEA1, PTCH1, NFKBIA, SOX18, FAM228B, PLIN2, PPP1R15A, MFSD12, ZNF250, MIDN, NCK1, LIFR, IGDCC4, FOXQ1, MCF2, SPRY1,
ACTB, PLAAT4, TMBIM1, AHNAK2, THBS2, HAP1, YOD1, SOX4, JCAD, DNAJA3, MELTF, ME3, SQSTM1, KCNK1, OMA1, EMP3, SBK2, OAT, ZKSCAN1, CLN8, EIF4A2, BTG1, SIN3A, CIAO3, CKAP2L,
P2RX7, DPF2, GPRIN2, ACTA1, SPSB2, SLC25A44, CHST2, SCHIP1, CDKN1A, KDM5C, IFT57, ARMC2, FUT8, PKN3, CERS2, TRMT10C, ARL2BP, MYO5A, SPIN2B, TIMM10, EPAS1, APLP2, SYNE1, TFAP2C, ERF,
COL8A1, RAP2A, PSTPIP2, BAMBI, NANOG, SVEP1, PMEPA1, PYY, PDE1C, HERPUD1, TFPI, KAT2B, PCBP1, SFN, PPP1R3B, LRRC34, SEMA6A, SLC19A2, BBC3, DACT1, TSKU, ADAMTS1, ATG9A, SMG8, APBA1,
PAFAH1B2, ZNF598, TUFT1, CAMKK1, AGAP6, TRIB1, DNMT3B, MRPL27, RHOU, ADRA2C, ANO8, PIM2, PLD6, RPRM, ZNF613, DPPA5, HEXIM1, ACTN1, CHD1L, AADAT, TRPV4, HEG1, ZNF639, RNF19B, BCL3,
NPHS1, TMPO, ERRFI1, P3H3, BMPR2, PBX4, RNF31, PLD2, ZNF703, PPIF, CKAP4, MDM2, SOX21, MICA, TMEM250, CCDC107, C11orf96, MYADM, PTMA, BAG3, CDH2, AMFR, EZR, JARID2, STMN2,
FBXL20, CER1, ZNF217, GREM2, SPNS1, NPTX2, ZNF337, PPM1K, DYRK2, STX3, MKRN1, NTN1, PRRX2, NEFH, GALNT14, TOB1, LEFTY1, SMN2, GNAI3, IKBIP, LYPLA1, PURA, SERPINE2, TMSB4X, FAM20A,
TNFSF9, TRIM36, CD24, SIK1, RFK, ATF5, GREB1L, MEAF6

Silenced gene: CNOT1
